# ATP4A

Organism: Homo sapiens
Source: Harmonizome dataset LINCS L1000 CMAP CRISPR Knockout Consensus Signatures
Set type: gene perturbation
Association: gene-gene associations by differential expression of gene A following perturbation of gene B
Measurement: gene expression by L1000 assay

ATPase, H+/K+ exchanging, alpha polypeptide. The protein encoded by this gene belongs to a family of P-type cation-transporting ATPases. The gastric H+, K+-ATPase is a heterodimer consisting of a high molecular weight catalytic alpha subunit and a smaller but heavily glycosylated beta subunit. This enzyme is a proton pump that catalyzes the hydrolysis of ATP coupled with the exchange of H(+) and K(+) ions across the plasma membrane. It is also responsible for gastric acid secretion. This gene encodes a catalytic alpha subunit of the gastric H+, K+-ATPase. [provided by RefSeq, Jul 2008] (NCBI Entrez Gene Database, 495)

Increased expression (250):
IFI27, MX1, IFI6, IFIT1, IFI44L, ISG15, IFI44, CXCL14, HS2ST1, MGP, LGALS3BP, OAS2, QPRT, DKK3, HERC6, IFITM1, IFIT3, AKAP12, TRIM22, CADM1, ANK2, LAMC2, TPBG, CFI, IRF7,
OAS3, NT5E, HOMER3, CALB1, ABAT, HERC5, GNAS, HSPH1, NTRK2, CRABP1, IFIH1, SSBP2, HSPA1A, NIBAN1, ECM1, IRF9, MMP7, RBM34, SPARC, MYBPC1, CDKN1A, SH3YL1, LAMP3, NFKB2, SLC2A10,
SLC39A8, IFI16, SP110, RIPK2, SAT1, GABRP, MSX1, PROM1, CAPN3, NEBL, SORBS1, PELI1, MMP10, OAS1, SP100, THBS2, SELENOP, CRYAB, PABPC4, NES, NCALD, RTN2, DST, CX3CL1, NAV2,
ACTA2, RBMS1, MAN1C1, BAMBI, IGF1R, RSAD2, TPD52, RNASE1, EFHD1, HOMER1, MARCKSL1, FGF1, PBX3, MVP, OXTR, ALDH1A3, STAT1, AREG, HEY1, SRPX, ATF3, CNTN1, PTHLH, CLIC5, TUBB2B,
RIGI, MTUS1, CD74, LMCD1, MXRA5, CLTB, TAC1, USP18, NOLC1, CAST, A2M, XAF1, PPM1H, LAMA3, PLLP, IFI35, AUTS2, IGFBP5, TSPYL5, PFKFB3, PLIN2, HSP90AA1, SAMD9, SCNN1A, MYO1C,
MX2, WFS1, METRN, DNAJA3, SRPX2, ADD3, KRT23, COPS7A, DDIT4, PRAME, PMEPA1, PARP12, SPATS2L, ARHGDIB, APOD, HEXB, RRAGD, CD200, PTK2, DNAJC12, BST2, PCSK1N, CYRIA, CHD7, SCGB2A1,
MT2A, MYH11, FAM222B, ATP2A2, ZMYND8, RNASET2, TSPAN3, GPRC5A, AEBP1, P4HA2, ACTA1, MMP19, PDIA3, ATP1A1, UBE2L6, DUSP6, DEPTOR, FRMD4B, MGLL, HSPA8, IGFBP2, RASGRP3, PLXNB2, CACNA1D, HSPA2,
HSPA5, INPP4B, TRPS1, ADAR, EPCAM, FTO, FABP4, SCPEP1, TAOK3, IGSF3, HSPB1, PTPRK, AMIGO2, GSDME, RET, VTCN1, SWAP70, PKD1P1, NUDT9, PAM, OASL, RNF167, DDX60, CXCL12, PDE8B,
TMCC1, ASAP1, EPB41L1, PHIP, EIF2S3, PDLIM3, GPNMB, ARID4A, MACF1, DIPK1A, SHFL, SLC12A2, PNMA8A, LPP, RFTN1, GARS1, OSBPL9, SLC18A1, IFIT5, PRUNE2, PTPRN2, ENGASE, SASH1, COLEC11, FEZ1,
RRAD, IER3, ALCAM, AP2A2, RAPGEF5, SCG5, FNDC3B, WIPI1, CFB, ERAP2, SERINC3, IL6ST, RHOBTB1, MSL1, SOBP, XBP1, DDB2, AKAP1, MKNK2, GRK5, KCNJ16, OAT, ISG20, SCN3A, IL33R

Decreased expression (249):
FIS1 ITGAE CHI3L1 S100A4 TMEM14B IMPA2 LTF CKS2 CEBPA MAD2L1 EMP3 RPS4Y1 CXCL9 PRDX2 CLCA1 POLE2 TMSB15A TPSAB1 CD2 S100A12 NMU PLA2G2A GZMA RPA3 YME1L1
NXN ARG1 SNCA S100A9 PGD MBOAT7 THAP12 CA2 SLC38A1 NKG7 CD52 DPM3 RBX1 GNG10 WTAP CLGN BEX1 NUDT1 CD177 CST7 S100A8 LGR4 APOC1 PRF1 SKP2
CDCA4 FCER1G CXCL13 TRAPPC2L AP2S1 CAPZA2 SKIC8 MRPS12 DLEU1 CCL5 RCHY1 CNPY3 HP AGR2 C1orf174 PBK CLU BMP4 RPS17 IL10RA COXFA4L2 SFN PCK1 CEACAM8 TMEM14A
ODC1 AP5M1 TPGS2 TWF1 CSK NT5DC2 FGFR1 TSPAN6 BIRC5 RDH11 FBN2 BPI MNDA POLR2J2 BDNF PPA2 UGT2B17 SNRPB LYZ TYROBP REG1A POLR2L LST1 CKS1B CENPX
CDKN3 KLRB1 CYB5A PXMP2 ATP5MF ATF1 MS4A6A MMP9 PRKCB UBL3 CPS1 SF3B5 DEFA4 NUDT11 DUSP2 POP7 AMD1 AKR1B10 LIN7C CAPG KRT1 GATA2 CLCA4 TMEM158 HERPUD1
HCK GTF2A2 GLRX5 ALDH2 LGALS13 FGL2 CDKN2C XK GSTA4 GNLY MDFIC NETO2 PTTG1 GZMH GNAO1 DHCR7 FTL SLC26A3 SH3GL3 ATP6V1D NDUFB1 GCLM CD8A RPS5 HSD11B1
BANK1 UBE2S CDKN2A TIMM8B CPVL PLBD1 UGT2B15 CLIC3 SIVA1 HLA-DQA1 ME1 SLC27A5 P3H2 PAGE4 RHOA NHERF1 KRT10 RAP2B NELL2 SNRPD2 RRAGA ADAM9 ZNF226 FASN LGALS2
CSTA CCR2 MS4A3 CRLF1 HEBP2 CD3D NDUFB6 MED28 MRPS16 LSM6 RGS10 PRC1 COMMD8 LSM2 CCL2 IDH3A KIF20A BNIP3 CD34 IL18 SAC3D1 NTS SERPINF1 LSM1 HAPLN1
COX17 ACP3 SSR4 SDHAF3 KDELR2 MRPL12 GZMK EZH2 S100A10 ZNHIT1 AURKA GPX1 SUV39H1 ARPC1A SNRPG RLIG1 DBF4 DSE PDGFC SEC23A AKR7A2 UQCR11 GMFB GPX3 CCL19
RAB4A SPINK4 ADO CDK19 SRD5A1 ORM1 GCHFR PSMA2 IL2RB SLC17A4 TMEM38B CHKB MGAM DCXR SLC7A11 AQP9 TAGLN2 PDCD10 ID1 LBR POP4 DEF8 KLRD1 OLFM4

Link: https://ncbi.nlm.nih.gov/gene/495
